GSE142210 9 V 5 PANOBINOSTAT HUMAN
Homo sapiens, Enrichr library RummaGEO DrugPerturbations 2025

Study: GSE142210
Set type: genes differentially expressed after treatment with a drug or compound
Resource: https://rummageo.com/

Up-regulated or higher (1365):
AAK1 AARS1 AATF ABHD2 ABHD3 ABHD4 ABL2 ABLIM3 ACBD3 ACO2 ACOX1 ACSL1 ACSS1 ACVR1 ADAM17 ADAMTS16 ADAMTS6 ADGRG1 ADRM1 AEN AFF1 AFF4 AGFG1 AGO2 AGTPBP1
AHCTF1 AHCYL1 AHSA1 AIFM2 AKAP17A AKIRIN1 AKR1C1 ALDH2 ALG11 ALG12 ALKBH5 ALKBH6 ALKBH8 ALS2 AMIGO2 AMMECR1 AMMECR1L AMPD2 ANKEF1 ANKRD13A ANKRD28 ANKRD39 ANXA1 ANXA7 AP2B1
AP3B2 AP3D1 AP3M1 AP3S2 AP4B1 AP5Z1 API5 APOL2 APOOL APPL2 ARCN1 ARF4 ARFGAP1 ARFGAP3 ARFGEF2 ARFGEF3 ARFIP2 ARHGAP1 ARHGAP21 ARHGAP25 ARHGAP29 ARHGAP31 ARHGEF2 ARIH2 ARK2N
ARL4D ARL8A ARMCX1 ARMCX3 ARMCX5 ARRDC3 ARRDC4 ASAP1 ASAP2 ASB1 ASB5 ASB6 ASNS ASPH ASPHD2 ASS1 ATAD3A ATF3 ATF4 ATG13 ATG4A ATMIN ATP1A2 ATP2A2 ATP2B1
ATP6V0A1 ATP6V0A4 ATXN7 AZIN2 B3GNT5 B4GALNT1 B4GALT1 B4GALT5 BABAM1 BAD BAG3 BAHD1 BCAR3 BCAT1 BCL7A BDH1 BEND7 BEST1 BET1L BIN1 BLMH BLOC1S2 BLTP3A BLTP3B BMAL1
BNIP3 BNIP3L BRF2 BRIP1 BRSK1 BSDC1 BYSL C2CD2L C6orf62 C6orf89 C9orf72 CABLES2 CACNB1 CACUL1 CALCOCO2 CALR CAMK2G CAMSAP1 CANX CAPN2 CARS1 CBL CCDC149 CCDC163 CCDC47
CCDC59 CCDC86 CCDC91 CCDC93 CCL26 CCN2 CCNI CCNK CCNYL1 CCPG1 CCSER2 CCT2 CCT5 CDC42BPA CDC42EP1 CDC42EP3 CDC6 CDK2AP2 CDK5RAP2 CDK6 CDKL5 CDKN2AIP CDR2 CDR2L CDV3
CEBPA CEBPG CENATAC CENPT CEP104 CEP126 CEP95 CES1 CFH CHAC1 CHIC2 CHORDC1 CHST1 CKAP4 CLASP1 CLCN3 CLCN7 CLIC2 CLINT1 CLK3 CLN8 CLSTN1 CLTB CLTC CLTCL1
CLU CMKLR2 CNNM4 COG3 COPA COPB1 COPB2 COPG1 COPS2 CORIN CORO1C CORO2B COX19 COXFA4L2 CPEB1 CPEB2 CRCP CREB3L2 CRELD1 CRELD2 CREM CRIM1 CRY1 CRYBA2 CSDE1
CSGALNACT2 CSNK1A1 CSNK1E CSNK2A2 CTNNA1 CTSL CUL1 CUL3 CUL4A CUL5 CWC27 CXCL2 CXCL3 CXCL8 CYB5D1 CYB5R1 CYP4F11 CYP4F3 CYTH3 DAB2 DCLK2 DCTN4 DCUN1D2 DCUN1D3 DDIAS
DDIT3 DDIT4 DDR2 DDX10 DDX42 DDX56 DEDD2 DENND5A DERL1 DESI2 DGCR8 DGKG DHDDS DHX36 DKC1 DKK1 DLC1 DLGAP3 DMAP1 DNAJA1 DNAJB1 DNAJB11 DNAJB4 DNAJB6 DNAJB9
DNAJC1 DNAJC10 DNAJC18 DNAJC2 DNAJC25 DNAJC3 DNAJC5 DNAJC6 DNAJC7 DNAL1 DNM1 DNPEP DNTTIP2 DOCK5 DOK1 DOK7 DOLPP1 DRC4 DRC9 DRD5 DUS4L DUSP12 DUSP16 DUSP4 DUSP5
DUSP8 DYM DYNC1H1 DYNC1I1 DYNLL2 E2F3 E2F7 EAF1 EARS2 ECPAS EDEM1 EEF2 EFCAB14 EFL1 EFNA3 EGF EGFR EHD4 EID3 EIF1 EIF2AK3 EIF2S2 EIF3A EIF3B EIF3C
EIF3J EIF4EBP1 EIF5 ELAC2 ELAPOR1 ELL EMP1 EPAS1 EPB41 EPG5 EPHB3 EPRS1 EPS15 EPS15L1 EPS8 ERBIN ERCC8 ERFE ERN1 ERO1B ERP44 ETS2 ETV4 ETV5 EVI5L
EWSR1 F2RL2 FAF2 FAM107B FAM110B FAM114A1 FAM13B FAM168B FAM219A FAM241B FAM89A FAN1 FANCG FAR1 FARSA FBXL6 FBXO16 FBXO25 FBXO32 FBXO42 FBXW11 FERMT3 FGF13 FHIP1B FHL2
FICD FKBP11 FKBP14 FKBP4 FLII FLRT1 FLYWCH1 FMNL1 FNDC3B FOSL1 FOXG1 FOXJ2 FOXJ3 FOXO3B FOXP4 FST FTH1 FTSJ1 FUBP1 FXR1 FXR2 FXYD5 FYN FYRD1 GAB2
GABARAPL1 GABPB1 GADD45A GADD45B GADD45G GAN GAPVD1 GAREM2 GARS1 GBX2 GCC1 GCLC GCLM GCNT2 GCNT3 GDAP2 GDF15 GDI1 GET1-SH3BGR GFAP GFPT1 GFPT2 GGA2 GGNBP2 GHITM
GID4 GK GLIS3 GLRX GMPPA GMPPB GNAQ GNPDA1 GNPDA2 GOLGA6L9 GOLGA8B GOLT1A GORASP2 GOSR2 GPATCH2L GPBP1 GPR107 GPR176 GPR35 GPT2 GRB10 GRK3 GRPEL1 GRPEL2 GSK3B
GTF2E2 GTF2F1 GTF3C4 GTPBP2 GTPBP4 GZF1 HACE1 HAPSTR1 HBEGF HDAC4 HDLBP HEATR5A HECW1 HEG1 HELB HELZ HERPUD1 HGS HID1 HIF1A HKDC1 HLX HM13 HMBOX1 HMGA1
HMGCS1 HMOX1 HNRNPA0 HOMER2 HOOK2 HOXB9 HPD HSD17B4 HSD17B7 HSDL1 HSF1 HSP90AA1 HSP90AB1 HSP90B1 HSPA12A HSPA13 HSPA1A HSPA1B HSPA4 HSPA5 HSPA6 HSPA8 HSPA9 HSPB1 HSPB8
HSPD1 HSPH1 HYOU1 IARS1 IBTK IDE IFRD1 IFT54 IGF2BP2 IGHMBP2 IGSF9B IKZF5 IL11 IL1A IL20RB IL21R IL31RA IL6ST INHBA INHBB INHBE INPP5A INSR INTS10 INTS11
INVS IPO11 IPO13 IPO7 IQCB1 IQGAP1 IRAK1 IREB2 IRS2 ISL2 ITGB3 ITPKC JAM3 JKAMP JMJD4 JMJD6 JMY JOSD1 JUN KATNB1 KCMF1 KCNG1 KCNK1 KCTD20 KCTD5
KCTD9 KDM1A KDM2A KDM4A KDM5A KDM7A KDSR KIAA0232 KIAA0319 KIAA0930 KIDINS220 KIF1B KIF21A KIF21B KIF5C KIZ KLC1 KLC3 KLF15 KLF4 KLF6 KLF7 KLHDC10 KLHDC7B KLHL21
KPNA4 KPNA6 KRABD4 KRT16 KSR1 LARP1B LARP4 LARP4B LARP6 LDLR LGALS8 LGALSL LHFPL2 LIF LIN37 LIN54 LMAN1 LMTK2 LOC102724428 LOC102724560 LONP1 LOX LPCAT1 LPIN1 LRIG1
LRP12 LRRC37B LRRC59 LRRC8E LRRFIP1 LRRFIP2 LTO1 LURAP1L LYSMD3 LZTFL1 LZTS1 MACO1 MAFF MAFG MAFK MAGT1 MAN1A2 MANF MAP1B MAP1LC3B MAP1LC3B2 MAP2K1 MAP2K2 MAPK13 MAPK6
MAPRE1 MAPRE3 MARK3 MARS1 MBD1 MBNL2 MBTPS1 MCF2L MCFD2 MCL1 MCM3AP MCU MCUR1 MED10 MED13 MED13L MED15 MED22 MED8 METAP2 METRNL METTL16 METTL22 MFSD2A MGAT5
MGRN1 MICA MICAL2 MICALL1 MID2 MIS12 MKRN2 MLF1 MLLT11 MMP1 MMP13 MMP24 MOB2 MOB3A MOK MORC4 MPHOSPH10 MPP3 MPV17L2 MRNIP MSANTD3 MSN MSTO1 MSX1 MTAP
MTDH MTHFD1L MTHFD2 MTMR10 MTRF1L MTX3 MVD MXD1 MYC MYG1 MYSM1 N4BP2 N4BP2L2 NAA25 NAA50 NABP1 NACA NAMPT NANS NAP1L2 NAPB NARS1 NAT8 NAT9 NAV3
NAXD NCF2 NCK2 NCKAP1 NCLN NCOA3 NDEL1 NDRG1 NDRG4 NDUFAB1 NECAB2 NECAB3 NEDD4 NEDD4L NEK1 NF2 NFIL3 NFKBIB NFKBIZ NFX1 NFXL1 NGF NHSL3 NIBAN1 NIPAL3
NKAPD1 NKX6-1 NLE1 NLRP1 NMT1 NOCT NOL6 NOL7 NOLC1 NPAS2 NPC1 NPLOC4 NPRL2 NQO2 NRCAM NRG1 NRIP3 NSD3 NSFL1C NSMAF NSUN2 NSUN3 NT5C2 NT5C3A NUAK1
NUCB2 NUDC NUPR1 NUS1 NXPE3 OAF ODR4 OGFOD1 OLIG2 OR6C74 ORC3 ORC6 OSBP OSBPL2 OSBPL6 OSER1 OSGIN1 OSMR OTUD4 OTUD5 OXSR1 P4HB PACSIN2 PAFAH1B1 PALD1
PALLD PALM2AKAP2 PALM3 PAPOLA PAPSS2 PARD3 PAWR PCDH1 PCDHB16 PCK2 PCSK5 PCYT1A PCYT1B PDAP1 PDE4D PDE8A PDIA3 PDIA4 PDS5A PDXDC1 PDXK PEA15 PELI3 PELO PEX5
PFDN4 PFKP PGM3 PGRMC1 PHAF1 PHEX PHF1 PHGDH PHKG2 PHTF1 PI4K2A PICALM PIGA PIK3C2A PIP5K1A PITHD1 PITRM1 PKN2 PLAA PLAUR PLCB4 PLEKHA3 PLEKHB2 PLEKHF1 PLEKHM1
PLEKHM3 PLK2 PLK3 PLOD2 PLPP5 PLRG1 PLXDC1 PMM2 PNPLA8 PNPT1 POLR2C POLR3C POLR3D POLR3E POLR3F POPDC3 POU6F1 PPFIA1 PPIF PPIP5K1 PPIP5K2 PPM1B PPM1E PPME1 PPP1R15A
PPP2CB PPP2R2A PPP2R2C PPP2R5B PPP3CA PPP6C PRDM4 PREB PRELID3A PREPL PREX1 PRKACB PRKCA PRKCZ PRKD2 PRNP PROM2 PRRC1 PSAT1 PSMA1 PSMA2 PSMA5 PSMB2 PSMB4 PSMB7
PSMC1 PSMC2 PSMC3 PSMC4 PSMC5 PSMC6 PSMD1 PSMD11 PSMD12 PSMD13 PSMD14 PSMD2 PSMD3 PSMD4 PSMD6 PSMD8 PSME4 PTGES2 PTGR1 PTK2 PTPN1 PTPN11 PTPN23 PTPRH PTPRN
PTX3 PUM3 PVR PWWP2B PXDC1 PYCR1 PYDC1 PYGB QSER1 QSOX2 RAB10 RAB11FIP5 RAB1A RAB21 RAB24 RAB35 RAB36 RAB39B RAB3IL1 RAB43 RAB5A RAB6A RABEP1 RAD23B RAD9A
RAI14 RANBP10 RANBP2 RANBP9 RASAL2 RASSF1 RB1CC1 RBM17 RBM39 RBM48 RBSN RCAN1 RELA REPS1 REPS2 REXO2 RFLNB RGMB RGPD1 RGS3 RHBDD3 RHOQ RIOK3 RLIM RMND5A
RMND5B RNASEH1 RND3 RNF10 RNF182 RNF216 RNF4 RNF6 RPAP3 RPS6KC1 RRP12 RSL1D1 RTCA RTN3 RTN4 RUBCN RUNX1 RUSC2 RYBP SACK1G SAMD4B SANBR SAP30BP SAR1A SARM1
SARS1 SART3 SASH1 SBNO1 SCARB2 SCRN1 SCYL1 SDE2 SDF2L1 SEC11C SEC13 SEC14L1 SEC16A SEC22B SEC23B SEC24A SEC24B SEC24D SEC31A SEC61A1 SEC61G SEC63 SEL1L SEL1L3 SELENOI
SELENOK SELENOS SENP5 SEPTIN5 SERINC1 SERP1 SERPINB8 SERPINE2 SESN2 SETD7 SETX SF1 SGTB SH2D2A SH2D5 SH3BGRL SH3BP4 SH3BP5L SH3D19 SH3KBP1 SH3RF1 SHB SHC1 SHMT2 SIAH2
SLC10A7 SLC12A4 SLC16A1 SLC16A12 SLC16A14 SLC1A4 SLC1A5 SLC22A15 SLC22A23 SLC23A1 SLC25A21 SLC25A25 SLC25A33 SLC25A38 SLC30A7 SLC33A1 SLC35B1 SLC35D4 SLC35E4 SLC35F6 SLC38A1 SLC38A2 SLC38A3 SLC39A14 SLC39A7
SLC3A2 SLC41A1 SLC41A2 SLC43A2 SLC45A4 SLC66A1 SLC6A9 SLC7A1 SLC7A11 SLC7A2 SLC7A5 SLCO4A1 SLFN5 SLMAP SMG1 SMG5 SMG7 SMIM29 SMOX SMURF1 SMURF2 SNAI2 SND1 SNRPA1 SNX13
SNX19 SNX29 SNX9 SOD1 SORBS1 SORBS3 SP6 SPANXN1 SPART SPATS2 SPCS3 SPECC1L SPIRE1 SPRED3 SPRYD7 SPTLC2 SPTY2D1 SPX SQSTM1 SRGAP1 SRGN SRMS SRP19 SRP68 SRP72
SRPK2 SRPRA SRPRB SRXN1 SSR1 SSR3 STAM STARD4 STAT5B STC2 STIP1 STK17A STK24 STK39 STON2 STOX2 STRN3 STT3B STX16 STX18 STX3 STX5 STXBP6 STYK1 SUDS3
SUPT5H SUPT7L SUPV3L1 SURF4 SYT14 SYT2 SYVN1 TAC4 TACC2 TAF13 TAF1D TANGO2 TARS1 TASOR2 TAX1BP1 TBC1D10B TBC1D15 TBC1D20 TBCE TBL1X TBL2 TBX15 TBX2 TCEA1 TCP1
TDP2 TEAD1 TEAD3 TESK1 TFCP2L1 TFDP2 TFG TGFB2 THAP4 THEMIS2 TIMM10B TIMM23B TIMM44 TIMP4 TIRAP TLK2 TMEM154 TMEM161A TMEM167B TMEM179 TMEM200C TMEM214 TMEM268 TMEM39A TMEM41B
TMEM50B TMEM62 TMEM79 TMOD1 TMTC1 TNFRSF10B TNIP1 TNKS TNPO1 TNS1 TOM1 TOM1L2 TOP1 TOP3A TOR1AIP2 TOX2 TOX4 TPCN2 TPD52 TPD52L2 TPM4 TRIB3 TRIM11 TRIM2 TRIM26
TRIM27 TRIP12 TRMT2A TRMT61A TRMU TRPA1 TSC22D1 TSPAN33 TSPYL2 TSR1 TTC1 TTC4 TTC7B TTLL7 TUBA4A TUBB2A TUBB2B TUBE1 TUFT1 TULP3 TUSC3 TXNDC11 TXNDC5 TXNL1 TXNL4B
TXNRD1 U2SURP UAP1 UBA5 UBA6 UBALD1 UBASH3B UBC UBE2G2 UBE2H UBE2J1 UBE2M UBE2R2 UBE2V1 UBE3A UBFD1 UBQLN1 UBR1 UBR2 UBR3 UBR4 UBXN4 UCHL1 UFD1 UFM1
UGCG UGDH ULBP1 ULBP2 ULBP3 ULK1 UNC119B UNC45A USO1 USP11 USP14 USP21 USP32 USP43 USP47 USP5 USP7 USP9X USP9Y UTP25 VCP VCPIP1 VDAC2 VEGFA VEGFC
VEZT VLDLR VMP1 VPS37A VSIG2 WAPL WARS1 WASF2 WASF3 WBP2 WDR26 WDR43 WDR45B WFS1 WIPI1 WNT3 WRN WWC2 XBP1 XPO4 XPO6 XPOT XRRA1 YARS1 YBX3
YES1 YKT6 YME1L1 YTHDC2 YWHAG ZBED3 ZBTB10 ZBTB21 ZBTB43 ZBTB49 ZBTB7B ZC3H15 ZC3H3 ZC3H7A ZC3H8 ZCCHC17 ZCCHC7 ZCCHC8 ZDBF2 ZDHHC18 ZFAND2A ZFAND3 ZFAND5 ZFP41 ZFP69B
ZFPM1 ZFR ZKSCAN8 ZMYM5 ZMYND11 ZNF106 ZNF189 ZNF197 ZNF202 ZNF222 ZNF23 ZNF275 ZNF277 ZNF28 ZNF37A ZNF385D ZNF426 ZNF433 ZNF442 ZNF473 ZNF484 ZNF550 ZNF558 ZNF621 ZNF655
ZNF697 ZNF699 ZNF707 ZNF761 ZNF770 ZNF773 ZNF777 ZNF804A ZNF841 ZRANB2 ZSCAN26 ZSCAN29 ZSWIM6 ZW10 ZXDB

Down-regulated or lower (1329):
ABCB10, ABCG2, ABHD10, ABHD12, ABHD14A, ABHD14B, ABHD16A, ABHD17C, ABI2, ABRACL, ACAD10, ACADM, ACOT2, ACOT8, ACP2, ACSF2, ACSL5, ACTA2, ACTR2, ACVRL1, ADAM10, ADAM19, ADAM22, ADAMTS15, ADAMTS19,
ADAMTS2, ADAMTS5, ADAMTS9, ADCK1, ADD3, ADGRE1, ADGRE5, ADGRL2, ADORA1, ADRA2C, ADRB2, AGA, AGL, AIG1, AKAP1, AKAP6, ALAD, ALCAM, ALDH1A3, ALDH3A2, ALDH3B1, ALDH5A1, ALG1, ALG10B, ALG6,
ALX4, AMACR, AMOT, ANGEL1, ANGPT1, ANGPTL2, ANKRD29, ANLN, ANP32A, ANTXR1, ANTXR2, ANXA2R, ANXA4, ANXA8L1, AP1S1, AP2S1, APAF1, APCDD1, APH1B, APIP, APMAP, APOBEC3B, APOBEC3C, APOBEC3G, APOL3,
APOL6, APOLD1, APP, APPL1, AREL1, ARF3, ARF5, ARHGAP18, ARHGAP19, ARHGAP20, ARHGAP28, ARHGAP42, ARHGDIB, ARHGEF39, ARL6IP1, ARL6IP5, ARL6IP6, ARLN, ARSD, ARSK, ASAH1, ASB9, ASF1B, ASIC1, ASTE1,
ATOH8, ATP23, ATP5F1E, ATP5MC1, ATP5MC2, ATP5MC3, ATP5ME, ATP5MF, ATP7A, ATRAID, AURKB, B2M, B3GAT3, B3GLCT, B4GALT6, B4GAT1, BACE1, BACE2, BAMBI, BANF1, BARD1, BBS10, BBS2, BCAM, BCAP29,
BCAT2, BCKDHB, BCL2L12, BCL3, BDH2, BDKRB2, BEX2, BEX3, BICC1, BIRC3, BLCAP, BLOC1S1, BMF, BMP2, BMP4, BMPR2, BRIP1, BST2, BTN3A2, BTN3A3, BUB1, BUB1B, C11orf68, C11orf71, C14orf132,
C18orf54, C1GALT1C1, C1QTNF1, C1QTNF2, C1QTNF6, C1RL, C2orf69, C4orf33, C4orf46, C5orf15, C5orf24, C6orf120, CACNB3, CADM1, CALCRL, CALM3, CAMK2D, CAMK2N1, CARD16, CARHSP1, CARNMT1, CASD1, CASP1, CAVIN1, CBFB,
CBX2, CBX5, CBX8, CC2D2A, CCDC102B, CCDC28B, CCL2, CCM2, CCN4, CCNA2, CCND1, CCNE2, CCNF, CCNG1, CD163L1, CD164, CD1D, CD24, CD47, CD59, CD63, CD82, CD9, CD99L2, CDC14A,
CDC25B, CDC50A, CDC7, CDCA2, CDCA3, CDCA7, CDCA8, CDH11, CDH6, CDK1, CDK15, CDK2, CEMIP2, CENPB, CENPW, CEP41, CERCAM, CETN3, CFB, CFH, CFI, CHCHD1, CHEK2, CHI3L1, CHN1,
CHRM2, CHST14, CHST4, CIAO2A, CIART, CKLF, CLDN12, CLN3, CLN5, CMBL, CMC4, CMPK2, CMTM3, CMTM6, CNN2, CNPY2, CNTNAP3, CNTNAP3B, COL1A2, COL3A1, COL5A2, COL8A1, COLEC10, COLEC12, COLGALT1,
COMMD4, COMMD6, COPG2, COPRS, COQ9, COX6B1, COX7B, COX7C, CP, CPOX, CPPED1, CPQ, CRADD, CRISPLD2, CROT, CSF1, CSRP2, CSTF1, CTSA, CTSB, CTSC, CTSH, CTSO, CTSS, CUTA,
CXCL10, CXCL12, CXXC5, CYB561A3, CYB561D1, CYB5A, CYB5D2, CYBC1, CYBRD1, CYP1B1, CYP26B1, CYP2S1, CYP4V2, CYTH4, DACT1, DAG1, DARS2, DAZAP2, DBI, DBN1, DCAF7, DCAKD, DCBLD1, DCK, DCP1B,
DCUN1D4, DDAH2, DDHD2, DDX3Y, DDX60, DECR1, DENND1B, DENND6A, DEPDC1, DEPDC1B, DEPP1, DGAT2, DGLUCY, DHCR24, DHFR, DHRS3, DIPK1A, DIXDC1, DLGAP5, DLX1, DLX2, DMAC1, DMD, DNA2, DNASE1L1,
DPM3, DPP3, DPY19L4, DPYD, DRAM1, DRAM2, DSCC1, DSEL, DTX4, DUSP10, DUT, E2F8, EBPL, ECH1, ECT2, EDIL3, EEIG2, EEPD1, EFHD2, EFNA4, EFNB1, EFR3A, EGR1, EHD1, EID1,
EID2, EIF1AX, EIF4EBP2, ELAVL2, ELOF1, ELOVL6, EMP3, ENDOD1, ENG, EPHA4, EPHA5, EPHB2, ERAP1, ERAP2, ERG28, ERGIC1, ERI1, ERLIN1, ERLIN2, ERMAP, ESCO2, ESYT1, ETF1, ETFRF1, ETHE1,
EVI2B, EXOC1L, EXOC6, EXTL2, EYA1, F2R, FAABTP, FADS2, FAIM, FAM111A, FAM111B, FAM162A, FAM20C, FAM234A, FAM3C, FAM43A, FANCL, FASN, FBLN7, FBN1, FBXL17, FBXO5, FCHO2, FDXACB1, FGF14,
FGF7, FIRRM, FKBP7, FLOT2, FMC1-LUC7L2, FMO4, FNDC10, FOXF1, FOXO1, FRRS1, FSCN1, FUCA1, FUT8, FUZ, FZD1, FZD2, FZD4, FZD6, FZD7, GABRB3, GALE, GALNT1, GALNT11, GALNT12, GALNT15,
GALNT18, GALNT2, GAS6, GBA1, GBP1, GBP2, GBP4, GCA, GCHFR, GCNT1, GDAP1, GET1, GFRA1, GGH, GIMAP2, GINS1, GKN1, GLB1, GLCE, GLMN, GLMP, GLT8D2, GM2A, GMFB, GMFG,
GNAI1, GNAO1, GNG11, GNG2, GNPAT, GNPTAB, GPC4, GPC6, GPD2, GPNMB, GPR137C, GPR183, GPR39, GPSM3, GPX1, GPX4, GRAMD1C, GRIN2A, GSN, GSTK1, GTF2H5, GTF2I, GTF2IRD2B, GTF3C6, GTSE1,
GULP1, H1-2, H2AC6, H2AX, H2AZ1, H2BC12, H2BC21, H2BC5, H3-3B, H3C7, H4C15, HACD2, HDAC1, HEMK2, HERC6, HEXB, HGSNAT, HIBADH, HIGD2A, HJURP, HLA-A, HLA-B, HLA-C, HLA-DMA, HLA-DMB,
HLA-DPA1, HLA-DRA, HLA-DRB1, HLA-DRB3, HLA-F, HLTF, HMCES, HMGB1, HMGB3, HMGN3, HMGXB4, HMMR, HNMT, HNRNPF, HNRNPL, HOXA13, HOXB13, HOXC11, HOXC13, HPGD, HPS3, HS2ST1, HS6ST1, HSD17B11, HSD17B2,
HSD17B4, HSD3B7, HYAL2, IAH1, IARS2, ICMT, ID1, ID2, ID3, IDO1, IFI30, IFI44L, IFIH1, IFIT1, IFIT3, IFITM1, IFITM10, IFITM2, IFITM3, IFNGR2, IFT25, IFT70A, IFT70B, IGFBP3, IGFBP4,
IGFBP5, IGFBP7, IGSF3, IKBKE, IL10RB, IL11RA, IL12RB1, IL13RA1, IL15RA, IL1RAP, IL27RA, IL34, IL4R, IL7, ILK, INAFM2, INKA2, INSYN2B, IQGAP2, IRAG1, IRF1, IRF2, ISG15, ISLR, ISOC1,
ITFG1, ITGA1, ITGA2, ITGA4, ITGA8, ITGB8, ITGBL1, ITM2B, ITPRID2, JADE2, JPT1, KANK1, KANK2, KAT5, KBTBD3, KBTBD6, KBTBD7, KCNN4, KCNS3, KCTD12, KIAA0586, KIF11, KIF18A, KIF20A, KIF22,
KIF23, KIF2C, KIFC1, KIT, KLF10, KLF9, KLHDC3, KLHDC8B, KLHL12, KPNA2, KRT8, KYAT1, LACTB, LAMA4, LAMB4, LAMTOR4, LANCL1, LBR, LDB2, LDLRAD4, LDOC1, LEF1, LEPROT, LFNG, LGALS3,
LGALS9, LGR4, LHFPL6, LIFR, LIMA1, LIMCH1, LIX1L, LMBR1L, LMF1, LMNB1, LMO7, LNPEP, LPAR1, LPAR6, LPCAT3, LPCAT4, LRATD1, LRIG3, LRP11, LRRC17, LRRC20, LRRC8D, LRRCC1, LSM2, LUM,
LY6E, LYPD1, LYPLA1, LYPLA2, LYRM9, LYSET, MACROH2A1, MAF, MAFB, MAN1B1, MAN2A1, MANBA, MANEA, MANEAL, MAP3K5, MAP7D2, MAPK11, MARCKS, MARCKSL1, MARVELD1, MASP1, MATN2, MBLAC2, MBNL3, MCM3,
MCM4, MCM5, MCM7, MDFIC, MED14, MEGF6, MEGF9, MEIS1, MELK, METRN, MGAT4B, MGMT, MGST2, MIB1, MICOS10, MIER1, MINDY1, MINPP1, MIPEP, MIS18BP1, MLC1, MMD, MMP12, MMP15, MMP24OS,
MPHOSPH6, MPLKIP, MPPE1, MPPED2, MRPL34, MRPL36, MRPL41, MRPL51, MRPS21, MRPS6, MSI2, MT1E, MT1F, MT1X, MT2A, MTCH2, MTF2, MVP, MXD3, MYBL1, MYCBP2, MYD88, MYL12B, MYL6, MYLIP,
MYLK, MYOZ1, NAAA, NAB1, NAB2, NAGA, NAGK, NAGLU, NAPEPLD, NAT14, NCAPD2, NCAPH, NCBP2AS2, NCOA7, NCSTN, NDC1, NDC80, NDUFA1, NDUFA2, NDUFA3, NDUFB1, NDUFB3, NDUFS2, NECTIN3, NEK7,
NEO1, NEURL1B, NFKBIA, NFKBIE, NID2, NINJ1, NIPSNAP1, NIPSNAP2, NIPSNAP3A, NKX1-2, NME3, NME4, NNT, NPAS3, NPC2, NPPC, NPTN, NPTX1, NPTXR, NQO1, NR2F1, NRAS, NREP, NRM, NRN1,
NRP1, NT5DC1, NT5E, NTHL1, NTPCR, NUCKS1, NUDT12, NUDT15, NUDT19, NUP160, NUSAP1, NXN, OAS2, OAT, OGDH, OGFRL1, OGG1, OIP5, OLFM1, OLFML2B, OLR1, OMA1, OPN3, ORAI3, OSGEPL1,
OSTM1, OXCT1, OXLD1, P3H4, PADI3, PANK1, PAPSS1, PAQR4, PAQR8, PARD6B, PARM1, PARP12, PARP9, PBK, PBX1, PCBP4, PCCA, PCDH18, PCDHB12, PCDHB13, PCDHB14, PCDHB16, PCDHB7, PCDHB9, PCDHGA9,
PCDHGC3, PCLAF, PCLO, PCNA, PCYOX1, PCYOX1L, PDE4B, PDE4DIP, PDE5A, PDE7A, PDE7B, PDGFD, PDGFRA, PDK4, PDXP, PECR, PEG10, PERP, PET100, PEX11B, PEX39, PGAP3, PGM2L1, PGM5, PHF19,
PHF23, PHTF2, PI15, PIEZO2, PIGB, PIGC, PIGK, PIGM, PIGS, PIGU, PIGV, PIGW, PIGZ, PIK3R1, PIK3R3, PIMREG, PIP4P2, PIR, PITX1, PITX2, PKIG, PLAAT4, PLAC8, PLAU, PLEKHA5,
PLEKHA6, PLEKHJ1, PLEKHS1, PLGRKT, PLK1, PLP2, PLPP1, PLPP6, PLSCR1, PLSCR4, PM20D1, PNKD, PNRC2, PODXL, POLE2, POLE4, POLR2L, POLR3G, POLR3GL, POMK, PON2, POTEF, PPIA, PPIC, PPIH,
PPM1H, PPP1CA, PPP1R21, PPP2R2B, PPP2R5A, PPT1, PPT2, PRADC1, PREX2, PRKAR1B, PRKCSH, PROS1, PRPS2, PRXL2B, PSMB10, PSMB8, PSMB9, PSRC1, PTBP2, PTEN, PTGER4, PTGFR, PTGFRN, PTGR3, PTMA,
PTMS, PTN, PTPRA, PTPRJ, PTPRK, PTPRU, PTTG1, PUDP, PXYLP1, PYCARD, PYGO2, PYROXD2, RAB11FIP1, RAB26, RAB27B, RAB30, RAB31, RAB7B, RABIF, RAC2, RAP1A, RARB, RARG, RARRES1, RASD2,
RASGRP3, RASL11A, RASSF3, RBL1, RBM47, RBMX, RBX1, RCCD1, RCE1, RDH10, REEP3, RETREG2, REXO5, RFTN1, RFWD3, RGS2, RHOBTB3, RIGI, RIN1, RIPOR3, RMDN1, RMI2, RNF141, RNF150, RNF167,
RNF170, RNF26, RORC, RPP25L, RPS27L, RRAS, RRM2, RTKN2, RTL8A, RTL8B, RTL8C, RTP4, RUMY1, RUMY2, RUMY3, RUMY4, RUSC1, S100A13, S100A4, S100A6, S1PR3, SACK1D, SALL1, SAMD1, SAMD11,
SAMD9, SAMHD1, SAYSD1, SCAMP1, SCARA3, SCFD2, SCG2, SCGB1D1, SCML1, SCN3A, SDC1, SDC2, SDC4, SDHA, SDHAF3, SEC14L2, SECTM1, SELENBP1, SELENOH, SELENOP, SEMA3A, SEMA3C, SEMA4B, SEMA5A, SEPTIN6,
SEPTIN8, SERBP1, SERPINE1, SERTAD1, SERTAD4, SF3B3, SFXN3, SGO2, SH3BGRL, SHISA2, SHISA5, SHMT1, SHROOM3, SIAE, SIGIRR, SIGMAR1, SIPA1L2, SIRT5, SKA2, SKIL, SLC10A3, SLC12A2, SLC12A7, SLC12A8, SLC12A9,
SLC16A2, SLC16A3, SLC16A4, SLC18B1, SLC1A1, SLC20A2, SLC25A12, SLC25A13, SLC25A20, SLC25A24, SLC25A40, SLC25A5, SLC27A5, SLC29A1, SLC2A12, SLC35A1, SLC35A4, SLC35A5, SLC35B2, SLC35D1, SLC35G1, SLC37A4, SLC38A3, SLC39A10, SLC44A1,
SLC44A3, SLC47A2, SLC4A4, SLC5A3, SLC5A6, SLC71A1, SLC71A2, SLC9A7, SMAD6, SMAD7, SMARCB1, SMARCD2, SMARCD3, SMIM3, SMIM30, SMPD1, SMYD2, SNAP25, SNAPIN, SNCAIP, SNRPE, SNRPG, SNX16, SNX30, SNX7,
SOBP, SOCS1, SOCS5, SORT1, SOX4, SOX5, SP8, SPA17, SPARC, SPATA33, SPC24, SPC25, SPIN2B, SPIN4, SPRED1, SPRY1, SPRYD4, SPTSSA, SRD5A1, SRD5A3, SRI, SRPX, SRSF2, SSBP2, SSBP4,
SSX2IP, ST3GAL5, ST6GALNAC2, STAT6, STAU2, STC1, STEAP2, STIM2, STING1, STK38, STMN1, STMN3, STMP1, STN1, STOM, STRA6, STRADB, STX10, STYX, SUCLG2, SUGCT, SUMF1, SUMF2, SUMO2, SUOX,
SV2A, SVIP, SYCP2, SYNDIG1, SYPL1, SYTL2, SZRD1, TAGLN2, TAPBP, TAPBPL, TARBP1, TARBP2, TARS2, TAX1BP3, TBC1D2, TCAIM, TCEAL1, TCF19, TCF7L2, TEAD2, TEF, TENT5C, TEX264, TFPI2, TGFBR2,
TGFBR3, TGM2, TGOLN2, THAP11, THEM6, THRA, THY1, TIA1, TIMM17B, TIMM8B, TIMP1, TIMP3, TK2, TKT, TLCD1, TLR3, TM7SF3, TMA7, TMBIM4, TMCO4, TMEM100, TMEM106B, TMEM107, TMEM109, TMEM117,
TMEM123, TMEM131L, TMEM132B, TMEM138, TMEM14A, TMEM158, TMEM165, TMEM178B, TMEM179B, TMEM187, TMEM203, TMEM219, TMEM223, TMEM229B, TMEM230, TMEM237, TMEM250, TMEM254, TMEM256, TMEM35B, TMEM38A, TMEM39B, TMEM51, TMEM52B, TMEM60,
TMEM64, TMEM65, TMEM80, TMEM87B, TMEM9B, TMPO, TMPRSS4, TMSB4X, TMT1A, TMTC4, TMX1, TMX4, TNFAIP3, TNFAIP8, TNFRSF11B, TNFRSF14, TNFRSF19, TNFSF10, TNS3, TOMM6, TOMM7, TOP2A, TOR2A, TOR3A, TP53INP1,
TP53INP2, TPM1, TPM2, TPX2, TRANK1, TRAPPC1, TRIB2, TRIM21, TRIM6-TRIM34, TRPC3, TSPAN15, TSPAN4, TSPYL4, TTC13, TUBB3, TUBG1, TWSG1, TXN2, TXNDC12, TXNDC16, TXNDC17, TXNIP, TYRP1, UBE2C, UBE2T,
UBL5, UBLCP1, UBTF, UFC1, UQCC2, UQCC5, UQCR10, UQCRB, USP13, USP18, UXT, VANGL1, VASH1, VASH2, VASN, VAV3, VCAM1, VCL, VGF, VIPR2, VIT, VKORC1, VMA22, VPS25, VSIG10,
WEE1, WLS, WNT5B, XKR5, XPR1, XXYLT1, XYLT2, YWHAH, YWHAZ, ZBED5, ZBED8, ZBTB41, ZC2HC1A, ZC4H2, ZCCHC3, ZDHHC12, ZDHHC2, ZDHHC4, ZMAT3, ZMYM3, ZNF100, ZNF367, ZNF608, ZNF618, ZNF680,
ZNF681, ZNF738, ZP4, ZWINT
